Organism: Rattus norvegicus
Source: Enrichr library DrugMatrix
Set type: genes differentially expressed in rat or human cells and tissues after a compound
Resource: https://ntp.niehs.nih.gov/drugmatrix/

Up-regulated or higher (306):
A2m, Abat, Abcb11, Abcc2, Abhd2, Acadm, Acly, Adora3, Adtrp, Auh, Agpat2, Agt, Ahcy, Ak3, Akr7a3, Apoa1, Arf5, Asgr2, Tat, Atf3, Atosa, Atp5f1d, Atp5mc1, Atp5mc2, Atp5mf,
Atp5pb, Atp5po, Azgp1, Baat, Bag3, Banf1, Bcap31, Bckdhb, Bhlhe40, Bola3, Bri3, Btg2, C5h1orf210, Ca5a, Calm2, Canx, Ccnl1, Cd302, Cebpa, Chac1, Chchd3, Chka, Chmp5, Chpt1, Cidea,
Cisd1, Cmbl, Cmpk1, Col18a1, Commd6, Cops9, Cox5a, Cox7b, Cpeb4, Cpt1a, Crb3, Crem, Cth, Ctsc, Cxadr, Cxcl11, Cyb5a, Cycs, Cyp2c11, Cyp2c22, Cyp2e1, Cyp3a18, Cyp3a23-3a1, Cyp4f6, Dapk1,
Derl1, Dhtkd1, Dio1, Dnajc3, Dpyd, Dstn, Dusp8, Dynll2, Ebpl, Eci3, Eif5, Emc3, Enc1, Ephx2, Ethe1, Ets2, Fabp1, Fabp2, Fahd1, Fasn, Fbp1, Fkbp11, Fmc1, Fn1, Fos,
Ftcd, Furin, G0s2, G6pd, Gadd45a, Gamt, Gchfr, Gck, Gclc, Gclm, Gdi2, Gldc, Glod5, Gls2, Gnmt, Gnpnat1, Gstm1, Gucy1b2, H1f0, Hadhb, Hao2, Helz2, Hhex, Higd2a, HIST1H4B,
Hmga2, Hmgcs1, Hnrnpm, Hoga1, Hp, Hpn, Hrg, Hsd17b12, Hsd17b6, Hspb8, Hspe1, Id2, Ier2, Ifrd1, Inhbe, Insig2, Irak1, Irf7, Isyna1, Ivd, Jun, Junb, Khk, Klf6, Lactb2,
Lamtor2, Lcat, Ldha, Ldhal1, Litaf, LOC120101643, LOC679725, Lrp11, Lurap1l, Mal2, Manf, Maob, Mbl1, Mcee, Mdh2, Me1, Mgst1, Micos10, Mpc1, Mrpl15, Mrpl53, Mst1, Mtarc2, Mtus1, Myh9,
Ndel1, Ndfip1, Ndufa3, Ndufa5, Ndufb11, Ndufb7, Ndufb8, Ndufs2, Nek7, Nfe2l2, Nipsnap1, Nlgn2, Nme1, Nme2, Nnt, Nptxr, Nqo1, Nsdhl, Nupr1, Oas1k, Orm1, Os9, Osbpl9, Osgin1, P4hb,
Park7, Parp16, Pcca, Pck1, Pdcd6ip, Pdia4, Pdk4, Pecr, Pef1, Pgrmc1, Pnrc1, Pold4, Popdc2, Ppa1, Ppm1b, Ppp1cb, Ppp4r3a, Prdx1, Prelid1, Psmb7, Psme4, Qprt, Rab11a, Rack1, Rbp1,
Rdh16, Reep6, Retreg1, RGD1561181, RGD1565889, Rnf139, Rps15, Rps20, Rpsa, Scarb1, Scn4a, Scp2, Sdf2l1, Sdhb, Sdhd, Sds, Sec11c, Sec22b, Selenop, Sephs2, Serp1, Serpina11, Serpina3c, Serpina3m, Serpina3n,
Shfl, Shmt2, Slc16a1, Slc19a2, Slc20a1, Slc22a18, Slc25a25, Slc25a3, Slc25a30, Slc27a2, Slc2a2, Slc38a2, Slc46a1, Smim14, Smpd1, Snx3, Sod2, Spcs3, Stradb, Suclg1, Sult1a1, Sumo3, Tacr1, Tfrc, Tgif1,
Tgoln2, Timm10, Timm13, Timm23, Tm4sf4, Tmed10, Tmed2, Tmed9, Tmem14c, Tmem150a, Tmem205, Tnfrsf9, Tnfsf12, Trappc6a, Trib1, Tsc22d1, Ube2l6, Ugdh, UGT1A6, Ugt2b15, Unc5a, Uqcrc2, Use1, Uso1, Usp18,
Vkorc1, Vmp1, Vps25, Zfp36, Zfp36l1, Zfp36l2

Down-regulated or lower (294):
Abcc6, Acaa2, Acat1, Acsl4, Acy1, Adh1c, Adi1, Aif1, Akr1a1, Akr1c14, Akr1d1, Alad, Alas2, Alb, Alcam, Aldh3a2, Aldh6a1, Amfr, Ang, Ankrd46, Aox1, Apcs, Apoa2, Apoa5, Apoc1,
Apoe, Arg1, Asic3, Aspg, Atp2b1, Atp5f1a, Atp6ap2, Avpr1a, Bkgd, Bnip3l, Btbd1, Btf3, C13h1orf115, C18h18orf32, C1qa, C1qb, C1qc, C1s, C2, C3, C4bpb, C9, Ca3, Cbs, Ccdc47,
Ccdc80, Ccl6, Cd14, Cd1d1, Cd74, Cdc42, Cdo1, Cela1, Ces1c, Cfi, Cib1, Clec4f, Clpx, Clu, Coa5, Copb2, Cox19, Cp, Cpq, Creg1, Crot, Csad, Ctla2a, Ctsf, Cxcl12,
Cxxc5, Cyp1a2, Cyp2a2, Cyp2c6, Cyp7a1, Dcxr, Ddc, Dnpep, Dohh, Dpp4, Dpys, Dram2, Dus1l, Echdc1, Eef1b2, Ehhadh, Eif2s1, Eif2s2, Eif3g, Eln, Esd, F10, Fabp7, Fads1, Fads2,
Fam162a, Fam98a, Fcgrt, Fcna, Fetub, Fgfr2, Fmo1, Fmo5, Gars1, Gbe1, Gc, Gda, Gk, Glrx3, Glul, Glyatl2, Gne, Grhpr, Grn, Gsta2, Gsta3, Gstt3, Hacl1, Hadh, Hal,
Hibadh, Hmgn1, Hprt1, Hsd17b2, HSD3B, Hspa5, Hspa8, Ibsp, Idi1, Igfbp3, Il33, Inmt, Isca2, Itih3, Itih4, Itm2c, Kcna2, Klkb1, Kmo, Lage3, Lamp1, Ldhd, Lhpp, Lipc, Lman1,
LOC100910973, LOC366772, LOC498277, Lrp1, Lrpap1, Lypla2, Lyve1, Macrod1, Map2k5, Marchf6, Mgmt, Mif, Mpnd, Mpp1, Mrfap1, Mrps12, Mrps16, Mrps33, Mrps35, Mrps5, Msmo1, Mvk, Napa, Npc2, Nrep,
Nsun2, Otc, Pacc1, Pah, Papss2, Pccb, Pdia3, Pemt, Pfkfb1, Pgap6, Pigr, Pitpnb, Plac8, Plbd2, Plcg1, Plg, Plpp3, Pmvk, Polr2i, Pon1, Prkd3, Prph, Prpsap2, Psma4, Psma6,
Psmb10, Psmd2, Psmd4, Psmg1, Pts, Pttg1ip, Puf60, Pxmp2, Pyroxd2, Rarres2, Rbbp6, Rbm39, Rdh11, Rdh7, Reln, Retsat, RGD1309362, RGD1563521, RGD1564906, RGD1565157, Rida, Rnase4, Rnf10, Rnpep, Rpl23,
Rpl6, Rps11, Rps19, Rps3a, Rps6, Rps8, Rrp7a, RT1-Da, Sar1b, Sc5d, Sccpdh, Sdc2, Selenow, Serbp1, Sf3b2, Slc40a1, Slc6a13, Slc7a9, Slco2b1, Snw1, Sod1, Son, Sparc, Spp2, Srd5a1,
Srrm2, St3gal6, Stac3, Stat2, Stmn1, Sub1, SULT1C1, Sult1e1, Sult2a1, Swi5, Taldo1, Tardbp, Tbca, Tcp1, Timm8a1, Tln2, Tmem256, Tmpo, Trap1, Tsku, Tst, Ttc1, Tubb4b, Tubb5, Txn1,
Txnip, Tyrobp, Uba2, Ubl4a, Ubqln1, Ugp2, Upb1, Urah, Uxt, Vdac2, Vegfa, Wbp1l, Wbp2, Wfdc2, Xpo7, Xylb, Yipf1, Ythdf1, Zfand6

Set: Prednisolone-184 mg/kg in Water-Rat-Liver-5d
